Set: AC-51-PY60_0.1uM
Species: Homo sapiens
Database: Harmonizome dataset NIBR DRUG-seq U2OS MoA Box Gene Expression Profiles
Description: Dose=0.1uM, 4-methyl-N-(5-phenyl-1,3,4-thiadiazol-2-yl)benzenesulfonamide, Kynurenine 3-Monooxygenase Inhibitors targeting KMO (Novartis, 3797233)
Link: https://pubchem.ncbi.nlm.nih.gov/compound/3797233
Set type: drug perturbation
Association: gene-drug perturbation associations by differential expression of gene following drug perturbation
Measurement: gene expression by RNA-seq

Increased expression (1):
RHOG

Decreased expression (2):
TAF1D, GTF3C6
